valproic acid-5574
Homo sapiens, Harmonizome dataset CMAP Signatures of Differentially Expressed Genes for Small Molecules

Set type: small molecule perturbation
Association: gene-small molecule associations by differential expression of gene following small molecule perturbation
Measurement: gene expression by microarray

Increased expression (98):
- TCF3 (transcription factor 3)
- DNAH7 (dynein axonemal heavy chain 7)
- ENTPD1 (ectonucleoside triphosphate diphosphohydrolase 1)
- GGT1 (gamma-glutamyltransferase 1)
- LHX1 (LIM homeobox 1)
- RLN1 (relaxin 1)
- DRD2 (dopamine receptor D2)
- SLC2A5 (solute carrier family 2 member 5)
- FAXDC2 (fatty acid hydroxylase domain containing 2)
- ACACB (acetyl-CoA carboxylase beta)
- NPHS2 (NPHS2 stomatin family member, podocin)
- NUDCD3 (NudC domain containing 3)
- ATAT1 (alpha tubulin acetyltransferase 1)
- FSCN1 (fascin actin-bundling protein 1)
- NRG1 (neuregulin 1)
- RFX2 (regulatory factor X2)
- WHRN (whirlin)
- THBS1 (thrombospondin 1)
- SLC7A10 (solute carrier family 7 member 10)
- PDE1C (phosphodiesterase 1C)
- MMP25 (matrix metallopeptidase 25)
- NELL2 (neural EGFL like 2)
- KCNMB1 (potassium calcium-activated channel subfamily M regulatory beta subunit 1)
- SLURP1 (secreted LY6/PLAUR domain containing 1)
- GJA9 (gap junction protein alpha 9)
- ALDOB (aldolase, fructose-bisphosphate B)
- CD79A (CD79a molecule)
- MMP11 (matrix metallopeptidase 11)
- FUT3 (fucosyltransferase 3 (Lewis blood group))
- KCTD17 (potassium channel tetramerization domain containing 17)
- AASS (aminoadipate-semialdehyde synthase)
- AFDN (afadin, adherens junction formation factor)
- BGN (biglycan)
- PTGIS (prostaglandin I2 synthase)
- LRP12 (LDL receptor related protein 12)
- CDHR2 (cadherin related family member 2)
- CCDC198 (coiled-coil domain containing 198)
- MVB12B (multivesicular body subunit 12B)
- VGLL3 (vestigial like family member 3)
- LAT2 (linker for activation of T cells family member 2)
- ZC3H7B (zinc finger CCCH-type containing 7B)
- IRF2BP1 (interferon regulatory factor 2 binding protein 1)
- TP63 (tumor protein p63)
- KCNJ5 (potassium inwardly rectifying channel subfamily J member 5)
- TUBA3C (tubulin alpha 3c)
- CHRNG (cholinergic receptor nicotinic gamma subunit)
- MUC6 (mucin 6, oligomeric mucus/gel-forming (gene/pseudogene))
- GP2 (glycoprotein 2)
- DCHS2 (dachsous cadherin-related 2)
- INHA (inhibin subunit alpha)
- HFE (homeostatic iron regulator)
- RIMS2 (regulating synaptic membrane exocytosis 2)
- LAMA4 (laminin subunit alpha 4)
- CYP24A1 (cytochrome P450 family 24 subfamily A member 1)
- AQP4 (aquaporin 4)
- SSX3 (SSX family member 3)
- IRS4 (insulin receptor substrate 4)
- DPF1 (double PHD fingers 1)
- PEG3 (paternally expressed 3)
- RUNX1 (RUNX family transcription factor 1)
- PDGFD (platelet derived growth factor D)
- TBXA2R (thromboxane A2 receptor)
- CD48 (CD48 molecule)
- RGS10 (regulator of G protein signaling 10)
- MMP14 (matrix metallopeptidase 14)
- SIT1 (signaling threshold regulating transmembrane adaptor 1)
- NTRK3 (neurotrophic receptor tyrosine kinase 3)
- CYP2C9 (cytochrome P450 family 2 subfamily C member 9)
- RBFOX2 (RNA binding fox-1 homolog 2)
- CTNS (cystinosin, lysosomal cystine transporter)
- LEFTY2 (left-right determination factor 2)
- FRMPD1 (FERM and PDZ domain containing 1)
- FADS3 (fatty acid desaturase 3)
- ADAMTS5 (ADAM metallopeptidase with thrombospondin type 1 motif 5)
- SLC66A3 (solute carrier family 66 member 3)
- SHANK1 (SH3 and multiple ankyrin repeat domains 1)
- CNKSR2 (connector enhancer of kinase suppressor of Ras 2)
- DTX3 (deltex E3 ubiquitin ligase 3)
- PIK3CD (phosphatidylinositol-4,5-bisphosphate 3-kinase catalytic subunit delta)
- CLIC2 (CLIC family member 2)
- CACNA1I (calcium voltage-gated channel subunit alpha1 I)
- FCGR2A (Fc gamma receptor IIa)
- DLX2 (distal-less homeobox 2)
- CLDN17 (claudin 17)
- TNFRSF25 (TNF receptor superfamily member 25)
- HAB1
- SYNPO (synaptopodin)
- HP (haptoglobin)
- TGFA (transforming growth factor alpha)
- CD248 (CD248 molecule)
- RUFY3 (RUN and FYVE domain containing 3)
- KIR2DS1 (killer cell immunoglobulin like receptor, two Ig domains and short cytoplasmic tail 1)
- ZFTRAF1 (zinc finger TRAF-type and ring finger containing 1)
- DZIP1 (DAZ interacting zinc finger protein 1)
- CEP43 (centrosomal protein 43)
- LILRB3 (leukocyte immunoglobulin like receptor B3)
- RASSF2 (Ras association domain family member 2)
- DLL3 (delta like canonical Notch ligand 3)

Decreased expression (98):
ABCA7 ALOX12P2 APH1A APOLD1 ARHGEF3 ARID3B ASH1L ATP11B C1QTNF3 CA11 CA5BP1 CBX4 CCDC69 CCNO CEMIP2 CHKB CLDN15 CLSPN CNNM1 CRLF1 CST6 CSTA CYP2R1 DAPP1 DCAF17
DLEU2 DNAJA4 ERCC6 ERMAP ERN2 FBXO46 FBXO5 FOXC1 GSTCD HCFC1 HOXA4 KAT2A KLF2 KPNA4 L2HGDH LGR4 LOC100286895 LUC7L MAP3K6 MRM1 NEK11 NT5DC3 NT5E OPN3 P2RY6
PGP PHC1 PIGN PIGQ POLL PRELID3A PROS1 PTDSS2 PTPRS PYCR3 RASSF8 ROBO1 RPL23AP32 RRAGB RSF1 SCUBE2 SDC3 SGCE SGCG SGMS1 SLC27A6 SLC38A12 SLC9A8 SREBF1 TBX19
TCTN1 TESK1 TICAM1 TLR5 TM6SF1 TMEM120B TMEM53 TMEM62 TPTE TRDMT1 TRIM25 TRPV6 UNKL VPS9D1 WDR43 ZBTB44 ZC3H3 ZIC1 ZNF134 ZNF141 ZNF442 ZNF532 ZNF747
